Gene list: Gelsemine
Species: Homo sapiens
Database: Enrichr library LINCS L1000 Chem Pert Consensus Sigs
Set type: genes differentially expressed after treatment with a drug or compound
Resource: https://maayanlab.cloud/sigcom-lincs/#/Download

Up-regulated or higher (246):
HSPA8, AQP9, CYTIP, DKK1, NMU, CDK14, CHST7, PRPS1, CP, PLK1, YBX3, PMP22, CCDC102B, ETFB, PTK7, TLE4, RCAN2, LPAR6, SDC1, DLD, CDH11, PSMF1, AKR1C2, VPREB3, TFEC,
CD48, TMEM176B, ZNF423, PON3, FBXO3, CRISP3, LPL, PEG10, EDEM3, MED6, S100A7, MAP7, IFI16, DPYSL2, CTSZ, NREP, IFITM3, EPHA3, S100A8, SLC25A24, PLAC8, PAMR1, FZD2, BBOX1, CA2,
HOXD1, CD59, FST, GRB7, BICC1, ZNF395, HPGD, ABCC3, CXCL12, PROM1, TNFSF10, DOCK4, CD52, LAMA4, BACH1, WIPF1, ENG, EIF2S3, TM4SF1, IGFBP1, LASP1, EFR3A, DRAM1, ANGPT1, ABCF1,
PTGIS, GSTA1, FXYD5, MAP4K4, OLFML3, CHST15, IL10RB, PLIN3, GABRP, TCF4, PDP1, DHRS3, HES1, CD84, OAT, HOXA5, PLPP3, RAB20, ALB, NES, TRIB2, CDK9, CRK, CNN3, SLC4A4,
MFAP2, ACOX2, PDGFRA, CASP2, RFTN1, RFC2, PAPSS2, TRAF3IP2, PSMC3, IGFBP6, SRC, ABHD17B, TRMT2B, TMEM14A, SLC1A1, CANT1, RGS5, TFAP2C, STAP1, EFNB2, PDGFC, MAGOH, LAT2, AMIGO2, PLEKHM1,
EIF5A, CLTB, CRYBG1, FEZ1, DPYD, DSE, S100A9, ENC1, ADD3, MTERF3, PDZK1IP1, PIN1, TFF1, ACTA2, GNG11, BHMT, KIF20A, ZNF665, TLR4, POSTN, AKR1C3, TFPI, CD86, JCHAIN, ALDH1A3,
ENPEP, PODXL, CRABP1, LMNB1, RBM3, PLSCR3, HNMT, CX3CR1, BUB1, AZGP1, CLTC, E2F2, CHRDL1, KCNJ16, SLCO4A1, PLEKHA5, TDO2, PLEK2, PLCB3, TPBG, GPR18, MEIS2, SUMO3, GYPC, CKAP4,
APOBEC3B, DLGAP5, SNAI2, CRABP2, JUP, P3H2, STEAP3, GPR65, ADA, KIF14, IGLL1, COL6A3, IER3, SUV39H1, CLDN10, ANXA10, C6, SUB1, COG7, HMGB2, CD53, TMEM176A, PTN, RIN2, SPIN1,
CDC20, KMO, ALDH5A1, EDNRA, PID1, TGM2, RGL1, MTCH1, GNA15, TNS3, VTCN1, TAGLN, PXDN, OTUB1, AK4, VCAN, CD58, EXT1, TRMT11, ANPEP, SNX10, VNN1, HDDC2, CNPY3, ASS1,
CASP1, TMSB15A, CAPRIN1, CDCA8, FABP4, NLRP2, IFITM2, GUCY1A1, EIF5, LEF1, PAX5, INAVA, CLEC2B, IFRD2, ACTB, COL3A1, CYP1B1, KRT19, EN1, SNCAIP, TPM4

Down-regulated or lower (244):
ABCA3, ACOT7, ACTN2, ADGRG6, ALOX15B, ALOX5, ANK2, ANXA3, ARL4A, ARL6IP5, ASNS, ATF3, ATF4, ATMIN, ATP5F1E, AVPI1, BCL2A1, BHLHE41, BID, BIRC2, BIRC3, BMP2, BMPR1A, BOLA1, BTBD3,
BTG2, BTG3, CABIN1, CADM1, CAPN6, CCL18, CCL20, CCL4, CCL5, CCNL2, CCSER2, CD9, CDC45, CDK2AP2, CDKN1A, CDKN2A, CELF2, CENPU, CHP1, CKB, CLC, CLGN, COBL, COL11A1, COL9A3,
COMP, CRIP1, CRIP2, CSF2RB, CST6, CTSA, CTSH, CTSV, CTSW, CXADR, CXCL13, CXCL8, CXCL9, CYP4B1, DACH1, DDIT4, DDX10, DHRS2, DHRS7, DNAJC12, EGR1, EGR3, EIF1AY, ELOVL5, ENO2,
ENOPH1, ENOSF1, EXOSC8, FAM162A, FCGR3B, FOS, FOSB, FOXJ3, G0S2, GAA, GALNS, GBP2, GDF15, GGCT, GGH, GOLGA8A, GOLGA8H, GPD1L, GPM6A, GPM6B, GRIA2, GSN, HBB, HIGD1A, HIP1R,
HMG20B, HMGA1, HMOX1, HSPA4L, HSPA6, HSPB8, HSPG2, IFI27, IKBKB, IL2RG, ITM2A, JMJD6, KDM5D, KLF4, KLF6, KLHL21, LCN2, LGALS3BP, LMO3, LRBA, LRIG1, LRP4, LRRFIP1, LSM5, LTBP3,
MATN2, MAZ, MCOLN1, ME2, MFSD1, MICAL3, MICU2, MLF1, MMP12, MRPL40, MS4A3, MTUS1, MXI1, MYCN, N4BP2L2, NAV2, NCAM1, NDRG1, NEU1, NFIB, NMB, NPIPA1, NPTX1, NR4A1, NR4A2,
NRN1, NUPR1, OPHN1, PALLD, PAN2, PARP2, PASK, PEBP1, PER1, PGAM1, PILRB, PLCB4, PLD3, PLEKHG3, PLOD2, PMAIP1, POLR1D, POLR2I, PRG2, PRKCZ, PSAP, PTCH1, PTGS2, PWWP3A, QPCT,
RAB40B, RAB4A, RBM34, RDH11, REC8, RELB, RGS10, RGS2, RHOB, RNF167, RNF43, RPL10, S100A10, S100P, SCD, SIAH2, SIK3, SLC25A28, SLC30A1, SLC38A1, SLC39A4, SLC6A15, SLC7A1, SMTN, SMYD3,
SNAP29, SPTSSA, SQLE, SQSTM1, SRRM2, STAT1, STEAP1, STIMATE, STOM, STUB1, STX1A, STXBP6, SUCO, SYBU, TAC1, TAP1, TARP, TENT5A, TFF3, TGFBR2, TLN1, TM9SF3, TMEM231, TNFRSF12A, TPD52,
TPP1, TPPP3, TRIM2, TUBB2B, TXNL4A, TYROBP, TYRP1, UCP2, UQCR11, USP48, USP6NL, VLDLR, VWF, WASHC3, WFDC2, WFS1, YAP1, ZBTB16, ZSWIM8
